Organism: Homo sapiens
Source: CM4AI KOLF21J CRISPRi Gene Perturbation Atlas, Harmonizome

Up-regulated genes (238):
AANAT, ABHD17B, ACSM1, ADIPOR2, AFM, ALDH1A1, ALG11, AMER3, ANKRD2, ANKRD50, ANKRD65, AOC3, AP1M2, APOB, APOBEC3G, AQP9, ARF6, ARHGAP36, ARL14EPL, ARSF, ATOH7, BAMBI, BBS5, BLK, BRAF,
C11orf87, C3orf22, C4orf54, C7orf57, CALCA, CALML6, CAPN14, CCDC38, CCN3, CD1C, CD80, CDK2AP2, CDKL3, CDKN2A, CFAP74, CGB1, CH25H, CHPT1, CIMAP1C, CKM, CLPTM1, CNTF, CPNE5, CRH, CSF1R,
CTAGE9, CTXN2, CTXND1, CYP26B1, CYP2C18, CYP2C19, CYTH4, DAPL1, DCLK3, DHH, DMBX1, DNMT1, DUSP15, ELAVL4, ENTHD1, EPCIP, EPX, ERAP2, ESX1, ETV7, EVPLL, FABP12, FAM161B, FAM177B, FAM91A1,
FGA, FGD2, FIMP1, FNIP2, FRAS1, GAD1, GALNTL5, GDF9, GGT7, GLUD2, GNAT3, GOLGA8T, GP1BB, GRIA2, GRIN3B, GRM7, H3C1, H4C5, HDAC2, HDDC3, HEY1, HGD, HGFAC, HIBADH, HNF1A,
IGSF22, IL17REL, INHBA, KCND1, KCNV1, KDM6B, LAMP3, LAMP5, LCN15, LDHC, LOC124900192, LY6S, MAG, MAGEB1, MAMLD1, MAP3K7CL, MAP4K5, MEI1, MEIOSIN, MIS12, MIS18BP1, MISP, MKX, MMP10, MOB4,
MORC1, MPHOSPH9, MPZL2, MRGPRF, MTG2, MUC20, MYF6, MYO1A, MYO1G, MZB1, NDRG1, NELL1, NFE2, NOD2, NPM2, NTRK2, NUBP2, NUP85, OPRK1, OR14J1, OR1C1, OR2A42, OR52N2, OTOF, OTUB1,
P4HA2, PAXBP1, PBX2, PCDHGB2, PDCD1, PGM5, PKD2L1, PLA1A, PLA2G10, PLCD4, PLET1, PNMA8B, POPDC2, POTED, POU4F1, PPM1N, PPP5C, PRG4, PRSS12, PRSS36, PSAPL1, PTGDS, PTK6, RAB36, RALGDS,
RASGRP3, RASSF6, RBBP8NL, RBL2, RD3, REDIC1, RIMKLA, RINT1, RNF39, ROM1, RORC, RPS6KA6, RSPH10B, SCARB2, SCNN1D, SCT, SFTPB, SLC15A5, SLC19A3, SLC35E1, SLC35F1, SLC51A, SLC5A1, SLC6A12, SLFN14,
SLX1A, SMIM31, SMPX, SNTB2, SP140L, SPACDR, SPATA9, SPEF2, SSMEM1, ST7L, SYNGR4, TAS1R2, TAS2R4, TDO2, TDRKH, TMA7B, TMEM100, TMEM235, TMEM238L, TMIGD1, TMIGD3, TRPM2, TRPV3, TSEN54, TSPAN8,
TUBB8, UBFD1, UQCRFS1, WDR64, WNT7B, YIF1B, ZACN, ZNF554, ZNF648, ZNF705A, ZNF740, ZNF804A, ZPBP

Silenced gene: TBX10
